Gene list: CRCGN012_HEPG2_24H:O20
Species: Homo sapiens
Database: Harmonizome dataset Carcinogenome Chemical Perturbation Carcinogenicity Signatures
Description: 1-amino-2,4-dibromoanthraquinone 12.5 um perturbation at 24 h in HEPG2 (Carcinogenome)
Set type: small molecule perturbation
Association: gene-small molecule perturbation associations by differential expression of gene following small molecule perturbation
Measurement: gene expression by L1000 assay

Increased expression (25):
ADGRE5 P4HTM GPER1 ABHD4 ATP11B STIMATE DYNLT3 CHN1 RPP38 CCL2 STK10 E2F2 SMARCD2 NFIL3 NPDC1 CREG1 STAP2 RRS1 HSPA1A TXNRD1 CBR3 TESK1 HEXB ECM1 MEST

Decreased expression (32):
CCNB2, ZNF586, LDHD, MRPS2, SLC5A6, LOC124907782, IARS2, DNM1L, SLC7A5, PPP2R3C, ST6GALNAC2, RFC2, ADI1, FABP5, HMGCS1, MAPK13, PDLIM1, ICAM3, C2CD5, CXCL2, HEATR1, PSRC1, NR2F6, ZNF134, MAP4K4,
NRIP1, ZNF551, PKIG, KIFAP3, LGMN, PMPCA, ZNF304
